Organism: Homo sapiens
Source: Enrichr library LINCS L1000 Chem Pert
Set type: genes differentially expressed after treatment with a drug or compound
Resource: https://clue.io/

Up-regulated or higher (86):
ABR ADCY2 ADH5 AGAP2 AHCYL2 AKAP13 AKR1C1 ALDH7A1 AP2S1 APBA1 ARIH1 ARL6IP4 ARMCX6 ASMT ASRGL1 ATP2B1 ATP6V0E1 ATP6V1F BABAM2 BAHCC1 BCL2L10 C2CD5 CCHCR1 CCND2 CD80
CDH3 CDK6 CENPN CETN1 CNMD COPS7A CPA4 CPED1 CSHL1 CYP2W1 CYP51A1 DCTN5 DDB2 DLEC1 DNAH3 DNAI2 DPYD DR1 EDEM1 EDEM2 ELN ENTREP3 EPOR ERG FAM149B1
FBXL12 FBXO9 FLNA FLT1 GABBR2 GCAT GPC1 GPD2 GRIK1 GUF1 GZMA HDC HSD17B11 IFI44L JUN KRIT1 LAMC3 MNAT1 PAGR1 PIN1 PRKAG2 RAB11FIP2 RAI14 SARDH SHB
SLC14A2 SMNDC1 TCERG1 TM4SF1 TRAPPC3 UBE2C UBQLN2 UCP3 XPNPEP2 ZNF148 ZNF83

Down-regulated or lower (60):
- ABCE1 (ATP binding cassette subfamily E member 1)
- ABI2 (abl interactor 2)
- ADGRE5 (adhesion G protein-coupled receptor E5)
- AKIRIN2-AS1
- ALDH1A3 (aldehyde dehydrogenase 1 family member A3)
- ALDH9A1 (aldehyde dehydrogenase 9 family member A1)
- ALDOA (aldolase, fructose-bisphosphate A)
- ANAPC5 (anaphase promoting complex subunit 5)
- AOAH (acyloxyacyl hydrolase)
- APEH (acylaminoacyl-peptide hydrolase)
- ARHGAP25 (Rho GTPase activating protein 25)
- ASCL1 (achaete-scute family bHLH transcription factor 1)
- ATP5MG (ATP synthase membrane subunit g)
- ATP6V0C (ATPase H+ transporting V0 subunit c)
- AURKA (aurora kinase A)
- BNC2 (basonuclin zinc finger protein 2)
- C14orf93 (chromosome 14 open reading frame 93)
- C1orf56 (chromosome 1 open reading frame 56)
- CACNB1 (calcium voltage-gated channel auxiliary subunit beta 1)
- CASP3 (caspase 3)
- CCL18 (C-C motif chemokine ligand 18)
- CDK1 (cyclin dependent kinase 1)
- CLEC1B (C-type lectin domain family 1 member B)
- CLEC2B (C-type lectin domain family 2 member B)
- CNOT6 (CCR4-NOT transcription complex subunit 6)
- CRIPT (CXXC repeat containing interactor of PDZ3 domain)
- CUL4B (cullin 4B)
- DBP (D-box binding PAR bZIP transcription factor)
- DCAF8 (DDB1 and CUL4 associated factor 8)
- DSN1 (DSN1 component of MIS12 kinetochore complex)
- EAF2 (ELL associated factor 2)
- EGFR (epidermal growth factor receptor)
- ELK4 (ETS transcription factor ELK4)
- ERLIN1 (ER lipid raft associated 1)
- ETF1 (eukaryotic translation termination factor 1)
- FAM120A (family with sequence similarity 120 member A)
- FBXO38 (F-box protein 38)
- FEV (FEV transcription factor, ETS family member)
- GNG5 (G protein subunit gamma 5)
- HROB (homologous recombination factor with OB-fold)
- HSPA1A (heat shock protein family A (Hsp70) member 1A)
- HTATSF1 (HIV-1 Tat specific factor 1)
- IDH1 (isocitrate dehydrogenase (NADP(+)) 1)
- IFT74 (intraflagellar transport 74)
- IL16 (interleukin 16)
- IL21R (interleukin 21 receptor)
- ITGA2B (integrin subunit alpha 2b)
- KCNS3 (potassium voltage-gated channel modifier subfamily S member 3)
- KDR (kinase insert domain receptor)
- LRP10 (LDL receptor related protein 10)
- NTRK2 (neurotrophic receptor tyrosine kinase 2)
- OXCT1 (3-oxoacid CoA-transferase 1)
- PUS7L (pseudouridine synthase 7 like)
- RPN1 (ribophorin I)
- SERPINA6 (serpin family A member 6)
- SHTN1 (shootin 1)
- SKIC2 (SKI2 subunit of superkiller complex)
- SYNRG (synergin gamma)
- TSPAN4 (tetraspanin 4)
- ZNF10 (zinc finger protein 10)

Set: CPC006 A375 6H-BRD-K43620258-80.0
